Organism: Homo sapiens
Source: Harmonizome dataset Carcinogenome Chemical Perturbation Carcinogenicity Signatures
Set type: small molecule perturbation
Association: gene-small molecule perturbation associations by differential expression of gene following small molecule perturbation
Measurement: gene expression by L1000 assay

Increased expression (1000):
P4HA2, H2BC21, FOXJ3, TM9SF2, DUSP14, LCN2, CDPF1, CDK7, CGRRF1, HSPB1, TIMP2, UGDH, H2BC12, FBXO7, UBQLN2, NSDHL, FRS2, PRKCD, UBE2L6, VAV3, CYTH1, ADI1, LOC124907782, DHRS7, TP53BP2,
TESK1, FASTKD5, TMEM109, FAM20B, RAB4A, FOXO4, ABL1, ASB7, BAG3, ABHD4, TXNL4B, YPEL5, HMGCR, BNIP3L, TNIP1, BLCAP, HSPA1A, ATP11B, TAF13, NUDT9, ORC4, MYO10, EED, ZNF362, PPM1A,
PRCP, CWH43, SPACA1, TEX10, EPHA3, PYGO1, PAK4, SLC35F2, PKD2L2, OSER1, TERF2IP, LOC122526780, IST1, GTPBP8, MYEF2, GPER1, TBC1D22B, ETV3, H2BC14, H1-5, DGKE, EPN3, TENT4A, SHB, IMPG2,
PAQR5, GRWD1, GNAI1, NR3C1, ZDHHC7, STYK1, ATP2C1, PURG, MBTD1, ATG16L1, CCNA1, FABP2, SMIM40, LRPAP1, BCL2L11, SEMA3D, HMGCS1, ADAMTS8, VN1R1, MKRN1, ZNF16, SACM1L, BEST2, SLC35A1, KLHL21,
GABRA5, RALB, P2RY10, GABRA3, AKAP5, MYO5A, TRIM49B, BSG, RNF11, RASAL2, OXCT1, IL2, CAB39, NDUFAF5, USP3, CFAP43, SLC9A2, ZNF132, PHAF1, FOXB1, ACOXL, NIPAL3, DCAF13, ZNF350, CD22,
PLA2G2F, TBR1, SPRYD7, MAP1LC3B, HUNK, ZNF749, ENTPD2, ZBTB3, DNAJA1, TMEM50A, BCO1, CPLX3, ATG14, MLNR, MTRF1L, MS4A12, INSL5, ZNF155, CD177, FEZF2, WASF3, FBXO11, VHL, PDE6H, SLITRK2,
PPP2R5A, B3GALT2, NPDC1, ATP1B1, BTC, SARAF, CARMIL1, CBR3, IMPG1, CYSLTR1, CTNND1, SLC35A3, YTHDF1, C5AR2, ROS1, BTBD7, POU4F3, NRXN3, ANKRD44, CFAP68, SEC14L4, SCAI, KNL1, RAD21L1, CA4,
SYF2, ZNF214, PRDX5, AP1G1, HBP1, MROH9, F11R, CAPN1, HDAC2, PTK2, USP53, CEMP1, KHDRBS2, CCDC144A, DRD1, CDKL1, FUT1, ZNF234, HERC6, OSBPL9, ZNF254, PHC3, CFLAR, ATG5, OR2W1,
GLRA3, IL3, SPATA31C1, GPR85, USP7, TLR3, MACO1, CCDC186, CEP97, ZNF345, DNAJC28, POU1F1, ZNF675, MCOLN1, ZNF157, PRDM9, NOTCH1, ZNF391, IL4, SPOCK3, POU3F4, TMCO1, RFPL1, BRINP2, NCOA3,
PDE12, DIPK1A, BCL7B, ZNF780B, FCHO1, HACD3, TXNIP, NDUFAF7, PTPN1, LRP1B, ZBTB7C, DDHD2, RPE65, NOX3, LMAN1L, AP4E1, PPP1R13B, MFSD6, SLC35F5, CACNA2D1, GRIK4, ZNF549, MGST3, GLRA1, TPD52L2,
EPHA5, ATP4B, NHERF2, EXD3, SNX13, ZNF613, LRRTM4, ZMYM5, ZNF585B, PLP2, TMEM156, PSEN2, AHDC1, CABP2, TMEM212, HCRTR1, CD46, TAS2R9, FOXL1, MAGIX, PBOV1, SPTLC2, LBR, ABI1, UBE2L3,
FRMPD4, TEX12, MAP2K1, MSRA, CHAC1, TBC1D15, GABARAPL2, CNKSR2, SLC15A2, BIRC2, SRD5A2, SPATA17, TRIM49D2, NDEL1, LUZP2, PRKN, MYLIP, CRYBA1, ASIC2, PTTG2, RAVER2, PPP2R5E, CCDC121, GRIA1, TEX13A,
MCF2L2, ADRA1A, ZNF263, KITLG, TIGD6, GNGT1, ITGA8, SCN11A, ZNF460, GAN, P2RX2, MSMB, IL12B, IL26, ADGB, H2AC19, STK17B, TIMM22, ZNF674, NCK1, GPR63, RAB30, LIFR, ZMYM6, TAPBP,
OGA, CD59, KRTAP9-9, RASSF8, SYN3, MTMR7, SPICE1, TLL1, LGALS12, CNOT8, TAPT1, B3GALT1, COL4A6, DMTN, CHD6, ZFHX3, PDE6C, GABRG3, SPO11, ACP3, IFNA8, H2BC3, JPH2, P3H2, HMHB1,
MBTPS1, RCE1, NEU2, BCAP31, GABPA, FOXD3, CCDC106, GRN, ST8SIA2, RAB27B, XPO7, CASS4, SOX14, PLCH1, KLHL36, ZKSCAN8, PNRC1, MAP3K4, MXI1, ZSCAN12, TXNRD1, DGKB, HGSNAT, EPB41L4A, CYTIP,
IL17F, HTR2A, ZBTB33, ZXDB, ZNF225, LRAT, SCN7A, IFNA2, VGLL4, RFX3, POU6F2, MAGEB3, PPARA, AFDN, PAPOLB, ADGRF1, SLC5A4, MCHR1, KIF24, CMKLR2, FOXD2, PHACTR2, AREL1, ZNF394, SDCBP,
ADRA1B, CNTNAP3B, ELK4, GNB5, HOXA2, PPIAL4H, BMP3, CSNK1G3, PDE5A, CCL2, H1-3, PARP1, COQ8B, FAABTP, FCMR, TRPC5, KAT6A, ZBP1, ECD, GEMIN8, ANKS1B, PRKRIP1, USH2A, OR3A2, ZNF471,
OR2B6, SCN9A, FGF8, ZNF407, ANP32D, KTN1, ELOA2, ZCCHC14, SNX3, ZFP69B, TULP1, TACR1, CHERP, FLT4, RNF114, DNAI4, HTR1E, GTPBP10, PPARGC1B, ARMCX4, ZNF813, MMAB, IKZF2, METTL16, ATXN3L,
CAPN9, PRRG4, TWSG1, RAG2, H1-4, PIGC, GUCA2B, STIMATE, NUAK2, NEUROG3, MAGEB4, CPLX2, PGM5, GFOD1, NPHP1, DEF8, ZIC4, SMURF2, GSC2, SPTA1, TNP2, EFNA2, B3GALT5, BBX, SLC28A2,
FBXL2, LINC02854, AGBL3, DDI2, EXOC6B, DSTYK, CRX, BCL2A1, SPCS2, KIRREL1, FPGT-TNNI3K, TRPC4, CRBN, IFNA5, TRPC3, PAGE4, PIK3CA, PPEF2, UCP1, VPS11, TSC22D3, PARD6B, TRAPPC6A, LAMB4, FOXE3,
OR7C1, OTUD7B, JPH3, TNFSF18, DRD3, GNRH1, TEF, SEMA6C, GHR, NUP58, DCTN6, PRTN3, MALT1, RGPD1, EDDM3B, TXLNG, ZFX, PYY, CUL2, GCM2, ZMYM2, STIM1, MED25, ZNF207, GCNT4,
ATXN7, SKP1, LCOR, CUX2, TSPOAP1, H2BC6, OR2F2, ZNF227, ADRB1, SUV39H2, FAM135A, GABARAPL1, CTCF, CABP1, PHF24, ZNF80, AMELX, SLC30A4, GMPR, EPPIN, GREB1, OR2B2, ERMAP, ARMC9, OR2J3,
MPO, TCF21, EMC10, NR3C2, OPN1SW, GP6, PSMD9, ZNF780A, CCNK, RNLS, MS4A3, TAF7L, UNC13A, SSTR5, NRDE2, USP12, WDTC1, H2BC17, HS3ST3B1, NACA2, NUP153, AHSA1, FBXO22, LITAF, PRKAA2,
SOX2, FMR1, RHAG, FAM13C, CABP5, ZKSCAN4, MAGEA8, LMTK2, SLC5A3, ADCY2, KIAA0408, THNSL1, HTR3B, MAGEC3, RGS20, SOX1, ACSM3, LARGE1, ZNF81, SERINC3, KCNH6, MTSS2, NDUFA5, HRH4, DIAPH3,
KLHL7, CD160, NPBWR2, FZD5, IL1B, IL21R, EDDM3A, GABRA1, TRIM11, SLC25A30, SMNDC1, ZNF37A, KCNE1, ADAMTS20, ADCY10, S100A5, GLP2R, OR7A10, SACK1E, H2BC15, CCDC69, PSMA3, HES2, EMC3, SIX3,
INVS, WIPF2, WDR48, SNW1, GNAT3, ZNF248, DYNC1LI2, ALOXE3, YME1L1, ZNF440, AANAT, ERP44, XCR1, SPATA1, TFAP2A, MMADHC, IRX4, GSTZ1, SRC, RXFP3, ULK1, LRIT1, TMEM127, VDAC3, ZNF286A,
PPP1R2C, CLPX, UBXN7, KPNA5, MYH15, WT1, ANO2, OR2J2, CYP26A1, ZNF442, PTPN21, SYNJ2BP, THAP9, FSCN2, CCT8L2, COQ8A, CTAGE1, DLGAP1, GPR39, GDPD5, SC5D, PELP1, CAMSAP1, FCN2, SLC25A36,
IFT54, RRAS2, GLB1L2, H2AC25, KLK2, NXPE4, SOCS2, KANSL1L, DDB1, COX4I1, RCAN3, BFSP1, ZNF154, EFCAB14, LBX1, GYPE, NTN1, TAS2R10, NEUROG2, GPC1, RBMXL2, GBX2, GRIN2B, THSD4, KRTAP1-3,
PDIA5, RAB40A, DCAF6, ASIC3, NSUN7, ADRA2C, RERE, PLA2G4A, GRB14, KCNB2, MKRN3, BMP2K, IQSEC2, CDY1, P4HA1, PHKA1, GLUL, BRINP1, KCNA4, ZNF550, PLEKHB2, BANP, MAPRE1, CRISP1, ZNF660-ZNF197,
ASTN2, SPAG8, TIMM50, MARCHF8, VEZT, ATXN2L, DRC8, CEP135, SCRN3, IFNA6, P2RY1, BSN, KCNH1, GP5, EXO5, MTFR1, TAS2R7, MORC1, RAB11FIP1, BDH1, SMIM29, SPIN2B, HSPA4, APMAP, ZNF667,
IGF1R, RAI1, PUF60, CLDN14, CYTH2, AFF1, TRAF6, HSBP1, GPR25, HTR5A, MICAL2, ISCA1, HSP90AB1, MPZL1, NPVF, ZCCHC2, LPAR4, FSTL4, FASN, WIPI2, SLC12A5, HSPA8, ZNG1A, TAB1, SLC12A6,
RAD51B, ADH1C, SMG1, MPPED2, SETD2, RAD21, CDC14A, STMN3, DNAI2, YIF1B, SGCB, OR10H2, IL15, TAB2, MAPRE2, MNS1, WDR47, OR2H2, LIMS2, MYO1D, SEMA3E, CDH12, COL4A3, CREBBP, LPGAT1,
IFT22, MTCH1, GATA6, CYP2A13, ZNF682, WDR82, PEDS1, FLT3LG, H1-1, CDC40, TLX3, EMC8, FUT9, ITGB1, THAP1, RHBDL1, STX17, HHLA2, STXBP6, HOXD12, GRM7, OSBP, CNGB3, PIWIL1, MSH4,
ARRB2, IBSP, TNRC6B, RB1CC1, HOXB3, HSPA1B, COBLL1, GCNT1, NEFH, CHIT1, ATP6V0C, FAM246A, SIM1, TMLHE, DNAJB6, RYBP, ICOS, AOC3, LZTFL1, TGM4, GDI2, FKRP, PCDH11X, ETV2, MMP2,
VPS53, SERGEF, SGPP2, GALNS, ZNF480, HRK, SH2D3C, RLN1, MS4A2, LATS1, NELL1, FBXO34, TMEM59, LAPTM4A, PRMT8, RPL5, CYP2R1, CCDC28A, PTMS, RHD, FCGR2B, OBP2B, PREX2, KCNJ3, ZNF778,
GPR135, H4C7, TNFAIP8, CIRSR, WDR33, SORCS3, PPP4R3B, H2BC4, MATK, UFD1, KLRC4, DOC2A, MAP3K13, CYP2F1, NFE2L1, NTN3, CBLIF, GYPB, GCNT2, GEMIN7, GNPTAB, MAT2B, LPA, RPA4, DBF4B,
OLR1, CYTH3, DSTN, IKBKB, ELAC1, MPC2, EFHC2, PLEKHF2, TBL1Y, EYA3, POLR1D, CD226, BRF2, ARFGEF1, HTR7, TFDP3, CNPY3-GNMT, OSGIN1, TRIM56, TRHDE, GRM1, GNRHR, PRDM10, RMND5A, DSE,
TENT5C, P2RX3, PALS1, NPAS1, LINS1, FAM120C, CDH20, PAX2, ADGRD2, TBPL1, ZNF235, TBX4, KLRB1, MGAT4C, ARL15, WAC, MAPRE3, IL18, ERG28, LGMN, LOC100996750, RIPK2, KLF3, DCAF4, GALR1,
TMEM14B, LOC100996709, SNTG2, GRIK1, MC5R, ATRNL1, SLC6A9, ADAMTSL4, FGF12, RAPGEF2, THUMPD1, GRM5, DNAJC5, ELOVL4, UFC1, SPI1, FAM204A, LMBRD1, CNTN5, EPS15, RNASE7, FTH1, IL18RAP, ANKRD11, PCDHGA11,
ALAS2, ZNF493, F2RL2, ASMT, HNRNPH3, CCL16, IDI1, GNAO1, BANK1, ATP2B3, HTR2C, ALOX15B, MTNR1A, TRAK2, KLF1, GABRB3, BMP15, SOX30, SYTL2, DPM1, PRDM13, MC3R, ZFP64, NECTIN1, OPRM1

Decreased expression (548):
ZDHHC6 PPP2R3C TIMM9 GALE CNDP2 STUB1 INTS3 TUBB6 AMDHD2 MRPL12 ETFB UBE3C C2CD5 MRPS16 PLS1 HEATR1 MYC IER3 DUSP6 DPH2 PYCR1 CDC20 CCDC86 ASCC3 ARFIP2
TRIB1 ANKRD10 ST6GALNAC2 TLCD3A PSMG1 ABCB6 CETN3 AURKB SUV39H1 DSG2 CDK4 SLC5A6 RXYLT1 PSRC1 SKIC2 PAFAH1B3 NLRP2B TCERG1 NIT1 POLR2I ITGAE DDB2 CHMP4B ADO NDUFAF3
NFKBIA RUVBL1 OXLD1 PLEKHJ1 RSU1 TCTN1 TSPAN4 NENF CCNA2 DECR1 AGL NIPSNAP1 ELAC2 UBE2A STAMBP IFRD2 STX4 HERPUD1 CCNB1 HMGA2 FABP5 RRP12 SCAND1 LCMT2 PIK3R4
CHMP6 SLC25A10 ICAM3 RPP38 FAM216A TXLNA ACOD1 RBM15B POLD4 POLE2 AKR7A2 ASF1B KHDC4 ICAM1 GPS1 PREB PMS1 LSM6 SPG11 GMPPB STK25 CBR1 DHX29 MSH5 GNPDA1
SCCPDH MRPL17 PGAM4 IPO4 DUS1L SNF8 THTPA GDF15 ZNF83 TOP2A COA4 TIMM10 PYROXD1 MYCBP CDK1 SRMS RFC5 COG4 ZBTB35 ZNF593 MYLK MYBL2 PUS1 BORA ORMDL2
CCDC90B MUS81 CPSF4 MRPS7 LAMTOR2 NUP85 FAAP100 SLC25A11 METTL1 MTG1 BCCIP ASPSCR1 BCKDK SRRD RAP1GAP PCYT2 KIF14 PRR3 AKAP8 IDE MSTO1 BIRC5 CUEDC2 DFFA MRPL30
LIF TRAP1 SLC50A1 MACF1 CCP110 SLC35B1 ABCE1 RWDD2B MTERF3 TOPBP1 NDUFS7 RPA3 DNAJC13 HADH NPLOC4 DDX56 NDUFAF1 GADD45GIP1 BCS1L VMP1 ARHGAP1 AARS1 FMOD TRMT2A VARS1
ALG6 DHRS4 SPDL1 ZDHHC24 CENPX CPNE3 MINDY1 ARSA POP5 MAT2A TRIP13 PECR MAPK13 ECH1 COQ4 RECQL SLC25A13 FOXK2 CDK2 DAPL1 EMC9 NHP2 ENOPH1 MEA1 RNF128
NOC3L FPGS CASP8AP2 TCTN3 BOLA1 OIP5 ACADM RBKS POLA1 MYL6B TIPIN GLRX GATM NUP62 EGR1 ZMIZ1 PLIN3 PDCD11 NAP1L4 CEP55 RELB TARBP1 PAGR1 TDP1 ASL
GALK1 SERPINB1 INTS13 MCM10 B3GAT3 GYS1 ICAM2 FOXM1 CISD1 ZNF672 POLR3K CDC7 CSRNP2 SNRNP40 NDUFS6 IBTK FIBP RPIA FKBP3 GLB1L FN3KRP S100A13 TRAPPC12 TBC1D10C ARHGAP5
RMI1 GAS7 PNPO EXO1 AP1AR FOSL1 CAPRIN2 UGGT2 NEK4 APBA3 AK6 POLR1G PPCS BYSL RPAP1 CUTC ARID5B NDUFC1 GAA SDF2L1 MDN1 MXRA5 WDR77 HOOK2 GMPPA
PYCR3 ABHD11 UQCRQ PXMP2 CDCA8 TELO2 NUDCD3 SLC30A9 COPS7A HMMR KEAP1 CEBPA CDCA3 LAGE3 GCDH SPATA20 HTRA2 NELFE TP53I3 NCLN GLOD4 CDC25B ASPM NUP88 MCTS1
MTO1 MAGED4B TCEAL4 COG7 MPV17 NOP2 PRKDC ZBTB24 MRPL23 SS18L2 SOX4 SMC6 ZW10 FAM114A2 QTRT1 CARD8 NUP42 ATP5MC1 TRMT13 MYG1 SLC38A10 CYREN ZPR1 ERGIC2 PGPEP1
FIS1 DNA2 ZNF200 CYBC1 GPX7 NANOS3 FANCE NT5DC2 PSME2 TRIM9 MTX1 PIGF LRBA NCAPG2 WDR43 PEX10 ENOSF1 BBS1 ASTE1 FARSA U2SURP SLC25A32 SMARCAL1 RPRD1A YARS1
TIMM23 CD93 GEMIN2 USP11 CERS1 CKLF-CMTM1 ERCC2 ARL6IP4 PYGL SUCLA2 DAZAP1 LDHD PMVK NINJ2 APEH PPP3CB HGH1 SMC4 RRP7A DNPH1 DRAP1 HABP4 EFS RMDN1 GFUS
FANCI ANKRD17 FGFR4 TUBG1 MYL9 SQSTM1 SRP54 VCAN MGP UCHL5 ERCC1 GPN3 PITPNM1 TBCCD1 GEMIN6 MCAT TACC3 NDUFS8 EEF2KMT KNTC1 PPP1R14B PPIP5K2 UROS ANAPC10 RFC2
CDC6 CAPN3 ZNF274 COL9A2 TSNAX CLPP RIOX2 ZNF692 DUSP3 AKAP11 TUBGCP4 C1RL ZNF747 GCHFR ITGAX NCAPD2 RPP25 HIF1AN HYI KIF4A WDR18 SERPINE2 COQ6 MAP4K4 EBNA1BP2
CSTF3 SDR39U1 CENPE PCM1 POLR2L GOLGA3 TFB1M KIF15 CWF19L1 BLM SPOUT1 POLA2 PHIP TNFRSF12A ACY1 JMJD4 GTPBP3 RPL26L1 SLC67A1 CDKN3 SACS PIGG PEPD PUS7 SLC39A4
RNASEH2A CTPS1 AGAP4 TOR1A PPP2R3B SEC23A CD58 ENDOG SLC2A8 WDR73 DMBT1 GTF2E1 HAX1 CLTB TASOR2 R3HCC1 TBL3 VPS45 TIMM17B NEFM FOS LSM2 PRMT3 TRAPPC8 GEMIN4
WDR12 CARHSP1 ACOX1 INTS6 MFAP1 COA3 TMEM208 RNF40 ADAMTS9 HDAC6 YKT6 DHFR PLS3 MRPL58 MANSC1 MRPL3 P3H3 LBHD1 SPRY2 TNNC1 GAMT GATB NUTF2 GTF2H4 EMG1
SYMPK RIOK2 RPS6KB2 OSGEP SLC2A9 APLNR PAM16 POLE CARS2 UTP11 SSH3 TAF9 EXOC1 OGFOD1 RFC4 RRP9 STX10 CCND1 DPM2 TTC4 PHF11 ADAMTS1 LMCD1 BPHL ATXN2
NEK1 CDC45 BAX NAT9 RFXANK EXOSC9 DKK2 NABP2 BOLA2B TFDP1 SLF2 FTSJ1 PFAS PEX12 CNPY2 RAB26 PXMP4 PPIC APOB TEDC2 APBB3 APEX2 HSD17B8

Gene list: CRCGN012_HEPG2_24H:O01
geldanamycin 20.0 um perturbation at 24 h in HEPG2 (Carcinogenome)
